Set: Transition protamine histone mouse related, PMC6792021 (Table2)
Species: Mus musculus
Database: Enrichr library Table Mining of CRISPR Studies
Study: PMC6792021
Set type: hits from tables of published CRISPR screens

Genes (23):
- Tssk6 (testis-specific serine kinase 6)
- Sirt1 (sirtuin 1)
- Epc1 (enhancer of polycomb homolog 1)
- Brdt (bromodomain, testis-specific)
- Tnp2 (transition protein 2)
- Pygo2 (pygopus 2)
- L3mbtl2 (L3MBTL2 polycomb repressive complex 1 subunit)
- Setd2 (SET domain containing 2)
- H3f4 (H3.4 histone, cluster member)
- Cdyl (chromodomain protein, Y chromosome-like)
- Camk4 (calcium/calmodulin-dependent protein kinase IV)
- H3f3a (H3.3 histone A)
- Prm2 (protamine 2)
- Prm1 (protamine 1)
- PA200
- H1f6 (H1.6 linker histone, cluster member)
- Phf7 (PHD finger protein 7)
- H3f3b (H3.3 histone B)
- Rnf8 (ring finger protein 8)
- Tnp1 (transition protein 1)
- Parp11 (poly (ADP-ribose) polymerase family, member 11)
- H1f7 (H1.7 linker histone)
- Kat5 (K(lysine) acetyltransferase 5)
